AD-11-HV98_1uM
Homo sapiens, Harmonizome dataset NIBR DRUG-seq U2OS MoA Box Gene Expression Profiles

Dose=1uM, Balicatib, Cathepsin K Inhibitors targeting CTSK (Novartis, 10201696)

Link: https://pubchem.ncbi.nlm.nih.gov/compound/10201696
Set type: drug perturbation
Association: gene-drug perturbation associations by differential expression of gene following drug perturbation
Measurement: gene expression by RNA-seq

Increased expression (16):
PPDPF, STOML2, VCX2, GSTP1, SF3B6, CDC20, MYL6, SERPINA6, CD59, MRPS21, PITX1, NDUFS7, GUSB, COL1A1, RPP21, PEMT

Decreased expression (224):
ARL8B, CAPZA1, SAP18, PURB, KIF4A, IMMT, MAGEA12, MTHFD2, APOLD1, NTAN1, ELP6, NLGN2, UFC1, JPT1, PLPBP, CDCA2, EID1, CHMP1B, HIGD1A, RPL9, GRPEL1, BRD1, RPL6, EIF4A2, PLK3,
KHDRBS3, RAD51, CCT6A, DTX2, AOPEP, PITHD1, IST1, BTF3L4, DHRS2, LGALS3, EIF3D, SUPT7L, GPBP1L1, KLHL42, TBC1D7, SRSF2, SLC25A11, PKN2, ECHDC1, DCPS, TNRC6B, AJUBA, PGK1, OXSR1, PRKAR1A,
PHF1, SOD2, PIP4P1, TMEM123, ESCO2, UBFD1, RPL37, RAN, ACSL3, ZMPSTE24, AK1, SUMO4, PTK2, NDUFB3, VMA21, SERF1A, SEMA4C, CORO2A, ATP6V1G1, COLEC12, CAP1, IGSF9, RTN4, PRNP, ASPHD2,
GNAI3, SLC25A13, TUBA1C, SENP2, TMEM263, DUSP12, TRAM2, RNF11, LDHA, TIMM9, RPL4, USP39, SDHC, OIP5, ACTG1, TPT1, SLC43A3, SRSF9, CREB5, IDH3A, LIN52, SRSF3, XTBD1, MAGEA4, PCLAF,
SMC4, EFNA3, HDGFL3, TMEM186, SGPL1, PAPSS1, IFT20, MCM8, ENAH, BRK1, CALM2, MRM2, ARF4, CENPL, PPP1R10, SPRYD4, RPL26, IRF2BP2, BEST1, GTF2IRD2B, ZC3H15, SLC25A3, NUP54, PKIB, RRAS,
LIX1L, PSMA3, EPB41, DDX56, CCT5, CHCHD7, PCID2, PRPF3, SRRM5, NUP214, TIMM23, SNX21, PHF20, RPS20, EIF2AK4, IFNGR1, GOLGA4, RTCB, MAP1LC3B, MAGEA6, RANBP9, DDX55, CNN3, CCDC25, PTPRG,
IL2RB, TYMS, RSL24D1, ACAA2, TOMM70, MRPS16, NXT1, RPS8, CCDC43, ADI1, CISD1, ADH5, ARMCX2, METTL23, HSDL1, PAICS, WBP11, ZNF695, NPC2, MNAT1, PSMD9, KAZN, C9orf85, HNRNPC, EXOC5,
WIPF2, TTI1, TPD52L2, MRFAP1, PRDX1, LAS1L, RPL23A, SLC39A6, WWP2, BTG2, SAMD4B, USP32, TMEM187, TXLNA, YWHAG, OSBPL9, TFG, MSL3, CETN2, DDIAS, APH1B, HDHD5, EID2, MAP1B, TPGS2,
UBAP1, SUB1, TCEAL8, RRM2, RTKN2, ECHS1, SLC30A9, SH3BGRL, SEC14L2, SRP72, SPOP, TARDBP, TM4SF1, ALKBH3, HNRNPA1, GOLGA2, ITGA7, CALU, SERINC3, RPL23, ISCA2, MSMO1, RGS10, MAPRE2
